Organism: Homo sapiens
Source: Harmonizome dataset LINCS L1000 CMAP Signatures of Differentially Expressed Genes for Small Molecules
Set type: small molecule perturbation
Association: gene-small molecule associations by differential expression of gene following small molecule perturbation
Measurement: gene expression by L1000 assay

Increased expression (154):
MYO6, SUGCT, MAN2A1, GRB14, ADAM28, LAMC2, KRT18, AMIGO2, CLDN8, F2RL1, ALDOB, IMPA2, FZD5, BIRC3, FASTKD5, FGF13, RELB, SPDEF, GABBR1, TXNIP, SPON2, SERPINB1, MT1G, ADRB2, COL4A3,
SCD5, STC1, SCGB2A2, MAN1A1, PLCB1, ABCC3, POSTN, PROM1, ANGPTL2, VCAN, SLC19A2, RARRES2, CES2, ASMTL, N4BP2L1, DRAM1, LAMA2, PDGFC, TFF1, 1060P11.3, ETV1, COL11A1, CXCL2, GAB2, ATP9A,
F13A1, F2R, AREG, EFEMP1, VNN1, SELENOP, HOXD1, CD9, SOS2, ECHDC2, FABP4, KCTD12, SYT1, FAM8A1, PLEKHA5, XIST, SRRM2, COL3A1, LDLR, CSGALNACT1, IRS2, COBLL1, P4HTM, G0S2, ANKRD36B,
DST, HBP1, LXN, ASPN, FOXO4, KLHL24, PLAGL1, MT1F, FAS, AOX1, CD59, SF1, ABCG1, GRAMD2B, SPOCK1, KLF9, APOD, IGHM, TIMP3, CDK5RAP3, ARID5B, PTPRO, KCTD5, SOX4, CD55,
SULF1, AMOTL2, IRS1, CASP1, DSP, DCN, IKZF1, TRPS1, TLR4, PCK1, LAMB3, LDLRAD4, SLC6A15, R3HDM4, MMP9, SLC37A4, SPP1, MAPT, MAF, CHI3L1, EGR3, CXCL1, RPS6KA2, HSD17B2, CD44,
FN1, SLC6A14, PROS1, MYO5C, PSD3, MIR22HG, RNASET2, SYNGR3, SPINK1, MT1X, EGR1, ITGAV, SLC6A8, LAMA3, THBS2, H2AC6, PHKA1, EVI2A, CCN2, EMP1, ADAMTS5, DNAJC6, MTSS1, KLRB1, GEM,
FHL1, CEACAM6, ABCA8, THBS1

Decreased expression (107):
PCP4, GINS2, GPI, CDC25A, NXN, TYMS, AKR1C2, MYL6B, MCAM, IDO1, EZH2, MELK, HELLS, STAT1, CDC6, SLC16A3, SLPI, BNIP3, POLE2, PHGDH, PTGDS, ERAP2, PCNA, MALL, SNAP25,
PAICS, PHB1, UPP1, CDK1, ABCD3, TNFAIP3, S100A2, CENPU, PBK, KRT4, MCM6, FEN1, SUV39H1, MICALL1, ZDHHC6, TAGLN2, AKR1C1, TUBB4B, CXCL10, CDC42, MLLT11, CSE1L, LTF, EBP, AKR1B10,
BRCA1, ID1, FBXO11, PGD, CDC45, ZWINT, DDIT4, EIF4EBP1, CES1, TK1, MCM5, ALDH3A1, GINS1, BHLHE40, RFC2, BASP1, EFHD2, LIG1, EIF5A, HILPDA, CXCL9, IL1RN, HMGCS1, WARS1, ALDOA,
MYBL2, PSPH, RRM2, PRKCH, RRM1, GALE, MCM2, ALDH1A1, ADO, CXCL8, NETO2, HNRNPD, LAPTM4B, ALOX5, SHCBP1, MCM3, DTL, PRIM1, ATF5, SLC2A1, EXO1, APOBEC3B, PNP, SPTSSA, PEX11A,
AK4, SDC4, SEL1L3, ENO1, EMP3, STK10, PCLAF

Gene list: BRD-K02708799_GSK-1059615_HS578T_24_h_1.11_um
